Gene set: BRD-K44849676_-666_A375_6.0_h_10.0_um
Species: Homo sapiens
Database: Harmonizome dataset LINCS L1000 CMAP Signatures of Differentially Expressed Genes for Small Molecules
Set type: small molecule perturbation
Association: gene-small molecule associations by differential expression of gene following small molecule perturbation
Measurement: gene expression by L1000 assay

Increased expression (30):
TMEM176B, SQSTM1, BHLHE41, MAOB, HOXC10, HMOX1, MARCHF6, TMEM176A, TXNRD1, COXFA4L2, KLF11, HSPA6, NTRK2, XBP1, ENPEP, DNAJB9, TSPYL5, NT5E, ARID5B, MME, P4HA1, SLC16A3, HMGCS1, EIF1, RNF167,
MAN1A1, 1060P11.3, COL6A2, ANK2, BNIP3

Decreased expression (12):
PLK1, SMARCA1, F2RL1, PTCH1, C7, FABP5, CALD1, VAT1, SLPI, IQGAP2, LITAF, TSPAN13
